# CPC010 HEPG2 6H-BRD-K53932786-10.0

Organism: Homo sapiens
Source: Enrichr library LINCS L1000 Chem Pert
Set type: genes differentially expressed after treatment with a drug or compound
Resource: https://clue.io/

Up-regulated or higher (140):
AQP1 TCP10L3 MYLK COPZ2 COIL SPAG7 PNMA2 FAM234B PUDP COL10A1 BCLAF1 SH3BP5 GPD2 CCND2 CD44 HNF4G ANGPTL2 AP1M2 ADAM23 ERBB3 GPR107 CHD8 FAIM CAV2 ATP2B1
CDC40 ASMTL-AS1 HNRNPH2 DKFZP434A062 SMNDC1 CCR9 HOMER2 P4HTM UBQLN2 CREB1 TAOK1 MAIP1 CCL25 ZNF287 KIF5C CALU SLC29A1 JPT2 LOC644450 AMDHD2 DGCR11 DNAAF2 CELF3 ZNF329 FGF5
AIPL1 PRCP EIF1AX FAM174C COMMD8 UTP14A HLF HLTF VWA7 CA4 ATG9A PTMA MVB12B TAF1A CDH3 C11orf71 CREBL2 C5 PACSIN3 NUP214 ATP5PD APEX1 PDIA5 IL13RA1 ACTG1
LMO4 UBE2C BAP1 PLCB3 FAM149B1 ATP2B3 TAF4 FOXC2 NALF2 CHRNG GK2 CTF1 ETV2 THRA ARPC2 DDX31 DTNA AASS APOE ADH5 CCDC59 ZNF83 HEBP1 H4C11 CCL18
CCHCR1 ADAMTS7 AP2S1 LAP3 FBXL12 LSM14A TUBB6 PLSCR2 LOX DNAH6 REEP5 ARRB2 ARFGAP1 CACYBP DNAI2 HAVCR1 ARL6IP1 CACNG5 GSTA3 RBM15B MNAT1 LINC00597 DDIT4 CTRL ZNF148
CYLD CACNG4 CARMIL1 HDAC6 HEMK1 CREB3L1 USP6NL ANKRA2 ZNF821 TM4SF1 NPAS2 SLC19A4P DYRK2 FBXO9 EI24

Down-regulated or lower (69):
- PGGHG (protein-glucosylgalactosylhydroxylysine glucosidase)
- CSF1 (colony stimulating factor 1)
- MKNK1 (MAPK interacting serine/threonine kinase 1)
- CEP68 (centrosomal protein 68)
- ALDH6A1 (aldehyde dehydrogenase 6 family member A1)
- HMGCS1 (3-hydroxy-3-methylglutaryl-CoA synthase 1)
- DUSP4 (dual specificity phosphatase 4)
- COPB2 (coat protein complex I subunit beta 2)
- DLK2 (delta like non-canonical Notch ligand 2)
- BNIP1 (BCL2 interacting protein 1)
- EIF5A (eukaryotic translation initiation factor 5A)
- ATP6V0A2 (ATPase H+ transporting V0 subunit a2)
- ACOT9 (acyl-CoA thioesterase 9)
- KANSL1L (KAT8 regulatory NSL complex subunit 1 like)
- CLCNKB (chloride voltage-gated channel Kb)
- DEFB1 (defensin beta 1)
- ADO (2-aminoethanethiol dioxygenase)
- CIT (citron rho-interacting serine/threonine kinase)
- PLK1 (polo like kinase 1)
- BCL2 (BCL2 apoptosis regulator)
- CDK10 (cyclin dependent kinase 10)
- AAK1 (AP2 associated kinase 1)
- ING1 (inhibitor of growth family member 1)
- ITGA8 (integrin subunit alpha 8)
- DDR1 (discoidin domain receptor tyrosine kinase 1)
- CHEK2 (checkpoint kinase 2)
- HBB (hemoglobin subunit beta)
- ILK (integrin linked kinase)
- ATP5PO (ATP synthase peripheral stalk subunit OSCP)
- ARPP19 (cAMP regulated phosphoprotein 19)
- KDSR (3-ketodihydrosphingosine reductase)
- ATP2B4 (ATPase plasma membrane Ca2+ transporting 4)
- GABRP (gamma-aminobutyric acid type A receptor subunit pi)
- WIPI1 (WD repeat domain, phosphoinositide interacting 1)
- C2orf72 (chromosome 2 open reading frame 72)
- ACTR5 (actin related protein 5)
- LHX1 (LIM homeobox 1)
- FGA (fibrinogen alpha chain)
- ITSN1 (intersectin 1)
- ECEL1 (endothelin converting enzyme like 1)
- EHD1 (EH domain containing 1)
- GRM4 (glutamate metabotropic receptor 4)
- GNG11 (G protein subunit gamma 11)
- EFR3B (EFR3 homolog B)
- C2orf68 (chromosome 2 open reading frame 68)
- CIZ1 (CDKN1A interacting zinc finger protein 1)
- DHX9 (DExH-box helicase 9)
- CLEC7A (C-type lectin domain containing 7A)
- DSC3 (desmocollin 3)
- CALR (calreticulin)
- FYN (FYN proto-oncogene, Src family tyrosine kinase)
- BBLN (bublin coiled coil protein)
- CDC14A (cell division cycle 14A)
- EGFR (epidermal growth factor receptor)
- MEF2C (myocyte enhancer factor 2C)
- DCK (deoxycytidine kinase)
- ATP6V0E1 (ATPase H+ transporting V0 subunit e1)
- CCDC25 (coiled-coil domain containing 25)
- CLCN4 (Cl-/H+ antiporter 4)
- CYP1A1 (cytochrome P450 family 1 subfamily A member 1)
- ADAM2 (ADAM metallopeptidase domain 2)
- EPS15 (epidermal growth factor receptor pathway substrate 15)
- ABCC6 (ATP binding cassette subfamily C member 6)
- C6orf62 (chromosome 6 open reading frame 62)
- BAD (BCL2 associated agonist of cell death)
- INF2 (inverted formin 2)
- ARHGAP33 (Rho GTPase activating protein 33)
- ALMS1 (ALMS1 centrosome and basal body associated protein)
- CD55 (CD55 molecule (Cromer blood group))
